Gene set: Auranofin_NCI-H596
Species: Homo sapiens
Database: Harmonizome dataset Tahoe Therapeutics Tahoe 100M Perturbation Atlas
Description: Auranofin perturbation in NCI-H596 cell line (Tahoe Therapeutics)
Set type: drug perturbation
Association: gene-drug perturbation associations by differential expression of gene following drug perturbation
Measurement: gene expression by RNA-seq

Increased expression (100):
GAPDH CTNNB1 TSC22D2 HSP90AA1 RAB1A ERO1A PTMA AKAP13 GBE1 DSTN MYO1E KRT8 EIF1 FOXO3 HSP90AB1 EGFR RPL19 IARS1 JMJD1C SPAG9 SCFD1 FTH1 NFAT5 SMAD3 ARHGAP12
STAT3 ERRFI1 UBE2D3 EIF4A1 SFTPA2 FOXJ3 UBA6 ITGA6 PATJ PNN PGK1 SPTBN1 PTPN12 EZR SLC12A2 ROCK1 ELL2 YWHAE GSK3B TPT1 SET MAGI2 DYRK1A EGR1 RPS3
RNF145 LUC7L3 FXR1 RPLP0 MDM2 RPL11 ACTN4 LAMC2 TBC1D22A P4HA1 FMN1 NEK7 MYO10 CAMTA1 LDHA PKM MT2A RPS12 SQSTM1 AP2B1 FAM107B HMGB1 ARIH1 FAT1 FTL
SREK1 DDX1 HNRNPA2B1 WAC RPL15 ANKRD12 H3-3B ATXN1 TCF7L2 PICALM HSPD1 ZMYM2 MCL1 PPFIBP1 GLS2 DCBLD2 KDM5B SFPQ DLG1 RPL28 DNAJC1 PUM2 SLMAP NAMPT UBXN7

Decreased expression (100):
- PDE10A (phosphodiesterase 10A)
- EFNA5 (ephrin A5)
- CD55 (CD55 molecule (Cromer blood group))
- AGAP1 (ArfGAP with GTPase domain, ankyrin repeat and PH domain 1)
- TRIO (trio Rho guanine nucleotide exchange factor)
- EXT1 (exostosin glycosyltransferase 1)
- PSD3 (pleckstrin and Sec7 domain containing 3)
- FN1 (fibronectin 1)
- TBC1D8 (TBC1 domain family member 8)
- ASPH (aspartate beta-hydroxylase)
- IMMP2L (inner mitochondrial membrane peptidase subunit 2)
- FNDC3B (fibronectin type III domain containing 3B)
- TBC1D5 (TBC1 domain family member 5)
- SMYD3 (SET and MYND domain containing 3)
- ROBO2 (roundabout guidance receptor 2)
- BRIP1 (BRCA1 interacting DNA helicase 1)
- PHLDB2 (pleckstrin homology like domain family B member 2)
- PDE4D (phosphodiesterase 4D)
- ADNP (activity dependent neuroprotector homeobox)
- NALF1 (NALCN channel auxiliary factor 1)
- DOCK4 (dedicator of cytokinesis 4)
- ZCCHC7 (zinc finger CCHC-type containing 7)
- COL5A2 (collagen type V alpha 2 chain)
- MYOF (myoferlin)
- FNDC3A (fibronectin type III domain containing 3A)
- ACTG1 (actin gamma 1)
- MBNL2 (muscleblind like splicing regulator 2)
- EEF2 (eukaryotic translation elongation factor 2)
- ALCAM (activated leukocyte cell adhesion molecule)
- PLCB1 (phospholipase C beta 1)
- GMDS (GDP-mannose 4,6-dehydratase)
- GPC6 (glypican 6)
- CDYL (chromodomain Y like)
- FLNB (filamin B)
- LIMCH1 (LIM and calponin homology domains 1)
- RORA (RAR related orphan receptor A)
- ETNK1 (ethanolamine kinase 1)
- OSMR (oncostatin M receptor)
- FOXP1 (forkhead box P1)
- PDLIM5 (PDZ and LIM domain 5)
- MYCBP2 (MYC binding protein 2)
- VCL (vinculin)
- MTSS1 (MTSS I-BAR domain containing 1)
- VGF (VGF nerve growth factor inducible)
- YEATS2 (YEATS domain containing 2)
- IGFBP3 (insulin like growth factor binding protein 3)
- ZBTB20 (zinc finger and BTB domain containing 20)
- DST (dystonin)
- PITPNC1 (phosphatidylinositol transfer protein cytoplasmic 1)
- VMP1 (vacuole membrane protein 1)
- PRRC2C (proline rich coiled-coil 2C)
- PRRC2B (proline rich coiled-coil 2B)
- AOPEP (aminopeptidase O (putative))
- KDM2A (lysine demethylase 2A)
- IQGAP1 (IQ motif containing GTPase activating protein 1)
- ZNF609 (zinc finger protein 609)
- RIMS2 (regulating synaptic membrane exocytosis 2)
- TTC3 (tetratricopeptide repeat domain 3)
- ARB2A (ARB2 cotranscriptional regulator A)
- LRRFIP1 (LRR binding FLII interacting protein 1)
- OSBPL3 (oxysterol binding protein like 3)
- KMT2C (lysine methyltransferase 2C)
- DENND1A (DENN domain containing 1A)
- NIPBL (NIPBL cohesin loading factor)
- TBL1XR1 (TBL1X/Y related 1)
- UBR5 (ubiquitin protein ligase E3 component n-recognin 5)
- CRIM1 (cysteine rich transmembrane BMP regulator 1)
- TANC2 (tetratricopeptide repeat, ankyrin repeat and coiled-coil containing 2)
- NRIP1 (nuclear receptor interacting protein 1)
- PRKCA (protein kinase C alpha)
- MARCHF6 (membrane associated ring-CH-type finger 6)
- NCOR1 (nuclear receptor corepressor 1)
- LRBA (LPS responsive beige-like anchor protein)
- MACF1 (microtubule actin crosslinking factor 1)
- SEC24D (SEC24 homolog D, COPII component)
- THOC2 (THO complex subunit 2)
- CALU (calumenin)
- YBX1 (Y-box binding protein 1)
- TEAD1 (TEA domain transcription factor 1)
- MAML3 (mastermind like transcriptional coactivator 3)
- HELZ (helicase with zinc finger)
- DTNA (dystrobrevin alpha)
- AP1G1 (adaptor related protein complex 1 subunit gamma 1)
- SUMF1 (sulfatase modifying factor 1)
- IGF2BP2 (insulin like growth factor 2 mRNA binding protein 2)
- HIP1 (huntingtin interacting protein 1)
- XPO1 (exportin 1)
- RHOA (ras homolog family member A)
- ADGRL2 (adhesion G protein-coupled receptor L2)
- MMAB (metabolism of cobalamin associated B)
- ITCH (itchy E3 ubiquitin protein ligase)
- PHIP (PHIP subunit of CUL4-Ring ligase complex)
- ASAP1 (ArfGAP with SH3 domain, ankyrin repeat and PH domain 1)
- FAM13B (family with sequence similarity 13 member B)
- HUWE1 (HECT, UBA and WWE domain containing E3 ubiquitin protein ligase 1)
- PTGES2 (prostaglandin E synthase 2)
- SLIT2 (slit guidance ligand 2)
- POTEF (POTE ankyrin domain family member F)
- RPS8 (ribosomal protein S8)
- COG5 (component of oligomeric golgi complex 5)
